Organism: Homo sapiens
Source: Harmonizome dataset LINCS L1000 CMAP Signatures of Differentially Expressed Genes for Small Molecules
Set type: small molecule perturbation
Association: gene-small molecule associations by differential expression of gene following small molecule perturbation
Measurement: gene expression by L1000 assay

Increased expression (52):
- 1060P11.3
- AARS1 (alanyl-tRNA synthetase 1)
- ADM (adrenomedullin)
- ALOX5 (arachidonate 5-lipoxygenase)
- APBB2 (amyloid beta precursor protein binding family B member 2)
- ARHGEF2 (Rho/Rac guanine nucleotide exchange factor 2)
- ASNS (asparagine synthetase (glutamine-hydrolyzing))
- CA2 (carbonic anhydrase 2)
- CBS (cystathionine beta-synthase)
- CEBPB (CCAAT enhancer binding protein beta)
- CEMIP (cell migration inducing hyaluronidase 1)
- CHI3L1 (chitinase 3 like 1)
- COL3A1 (collagen type III alpha 1 chain)
- CST6 (cystatin E/M)
- DDIT4 (DNA damage inducible transcript 4)
- DNAJA3 (DnaJ heat shock protein family (Hsp40) member A3)
- DUSP6 (dual specificity phosphatase 6)
- FOLR1 (folate receptor alpha)
- GRB7 (growth factor receptor bound protein 7)
- HERPUD1 (homocysteine inducible ER protein with ubiquitin like domain 1)
- HK2 (hexokinase 2)
- HMOX1 (heme oxygenase 1)
- HSPA13 (heat shock protein family A (Hsp70) member 13)
- IARS1 (isoleucyl-tRNA synthetase 1)
- IGFBP2 (insulin like growth factor binding protein 2)
- IGKV4-1 (immunoglobulin kappa variable 4-1)
- IGLJ3 (immunoglobulin lambda joining 3)
- JAG1 (jagged canonical Notch ligand 1)
- JCHAIN (joining chain of multimeric IgA and IgM)
- KCNJ16 (potassium inwardly rectifying channel subfamily J member 16)
- KLK5 (kallikrein related peptidase 5)
- LOC100505650
- MTHFD2 (methylenetetrahydrofolate dehydrogenase (NADP+ dependent) 2, methenyltetrahydrofolate cyclohydrolase)
- MYC (MYC proto-oncogene, bHLH transcription factor)
- PHGDH (phosphoglycerate dehydrogenase)
- PLAAT4 (phospholipase A and acyltransferase 4)
- PMAIP1 (phorbol-12-myristate-13-acetate-induced protein 1)
- PSAT1 (phosphoserine aminotransferase 1)
- SARS1 (seryl-tRNA synthetase 1)
- SCGB1D2 (secretoglobin family 1D member 2)
- SLC38A1 (solute carrier family 38 member 1)
- SLC7A11 (solute carrier family 7 member 11)
- SLC7A5 (solute carrier family 7 member 5)
- STC2 (stanniocalcin 2)
- TNFRSF21 (TNF receptor superfamily member 21)
- TRIB3 (tribbles pseudokinase 3)
- TSC22D3 (TSC22 domain family member 3)
- VEGFA (vascular endothelial growth factor A)
- WARS1 (tryptophanyl-tRNA synthetase 1)
- XBP1 (X-box binding protein 1)
- YARS1 (tyrosyl-tRNA synthetase 1)
- ZNF395 (zinc finger protein 395)

Decreased expression (19):
- TCIM (transcriptional and immune response regulator)
- TFF3 (trefoil factor 3)
- MYBPC1 (myosin binding protein C1)
- TFF1 (trefoil factor 1)
- KRT13 (keratin 13)
- MAF (MAF bZIP transcription factor)
- CDC25B (cell division cycle 25B)
- RAMP1 (receptor activity modifying protein 1)
- CEACAM5 (CEA cell adhesion molecule 5)
- KCNN2 (potassium calcium-activated channel subfamily N member 2)
- SERPINF1 (serpin family F member 1)
- CBR3 (carbonyl reductase 3)
- MARCKSL1 (MARCKS like 1)
- SERPINB6 (serpin family B member 6)
- RAB11FIP1 (RAB11 family interacting protein 1)
- TGFBR2 (transforming growth factor beta receptor 2)
- HPGD (15-hydroxyprostaglandin dehydrogenase)
- PPP2R1B (protein phosphatase 2 scaffold subunit Abeta)
- LXN (latexin)

Set: BRD-K64642496_-666_HA1E_6.0_h_40.0_um
